CPC014 PHH 24H-ei-286-10.0
Homo sapiens, Enrichr library LINCS L1000 Chem Pert

Set type: genes differentially expressed after treatment with a drug or compound
Resource: https://clue.io/

Up-regulated or higher (15):
- MVB12B (multivesicular body subunit 12B)
- CLN8 (CLN8 transmembrane ER and ERGIC protein)
- MYO10 (myosin X)
- COCH (cochlin)
- IL13RA1 (interleukin 13 receptor subunit alpha 1)
- ADCY2 (adenylate cyclase 2)
- TALDO1 (transaldolase 1)
- GFUS (GDP-L-fucose synthase)
- ARHGAP19 (Rho GTPase activating protein 19)
- ARHGAP22 (Rho GTPase activating protein 22)
- ATP2A3 (ATPase sarcoplasmic/endoplasmic reticulum Ca2+ transporting 3)
- FERMT2 (FERM domain containing kindlin 2)
- TANC2 (tetratricopeptide repeat, ankyrin repeat and coiled-coil containing 2)
- PRDM16 (PR/SET domain 16)
- ATXN2L (ataxin 2 like)

Down-regulated or lower (47):
AAK1, ADRA1A, AMT, AMZ2, APBB2, APOE, ARPP19, ASGR2, BNC2, BTG3, CACNA1I, CAPZA2, CASKIN2, CBFA2T2, CCHCR1, CCL5, CD40, CDK1, CEP104, CLN3, CRB1, CSNK2A2, DHRS2, DNAI2, DRD1,
EP300, FAM120A, FAM135A, FBXW7, GFAP, GINS2, GM2A, HDGFL3, HGD, HOXA5, IGFBP1, KCTD12, KRT8P12, NRG1, PSG1, PTK2B, TADA3, TGFB1, USP14, YJU2, ZSCAN18, ZSCAN2
